CPC006 A375 24H-BRD-A12409803-40.0
Homo sapiens, Enrichr library LINCS L1000 Chem Pert

Set type: genes differentially expressed after treatment with a drug or compound
Resource: https://clue.io/

Up-regulated or higher (33):
EPHX2, TADA3, APOOL, ITGA4, COPS7B, ARFGAP1, AMDHD2, DENR, GFUS, CXCR4, ADCK2, DAPK1, NR0B1, TBC1D1, CCKBR, LDAH, YME1L1, IFT122, GRIK1, ALOX5AP, ENTREP3, ANKRD34C, ASS1, CYP2E1, NR0B2,
ITGB1BP1, MARS1, H1-10, DYNLT3, EXOSC4, WASHC3, ITGB5, GNL3L

Down-regulated or lower (26):
ADCY2, AHNAK, AK2, AKR1C1, AP1M2, AQP1, ARHGAP25, BCR, BSPRY, CEP72, CLDN7, CLN5, DHRS2, DNAI2, EDF1, EML3, EPHA3, GLP2R, GYG2, HFE, HLF, PCM1, PIGB, PTPN1, TRAM2,
YJU2
